# HD Markers In Rat TRE Cells GSE12481

Organism: Homo sapiens
Source: Enrichr library HDSigDB Human 2021
Set type: gene signatures collected for Huntington's disease research
Resource: https://www.hdinhd.org/

Genes (19):
GPNMB SERTM1 SETD5 IGF1 STN1 LAMB1 SNX7 CYP26B1 GRAMD2B PDYN NELL1 GNG2 NETO2 NPY SST OPN3 NXPH1 MSI2 HPSE

Study: GSE12481
